CPC020 VCAP 6H-wortmannin-10.0
Homo sapiens, Enrichr library LINCS L1000 Chem Pert

Set type: genes differentially expressed after treatment with a drug or compound
Resource: https://clue.io/

Up-regulated or higher (91):
ABL1, ACAP1, ACTB, ACTL8, AKAP13, AKR1C3, ALDH18A1, ANKRD12, ANXA11, APOE, APRT, ARHGAP28, ARID5B, ATP6V0C, AURKA, BABAM2, BBX, BCAT1, BCKDK, BCL10, BCL2L1, C6orf47, CA12, CACNA1C, CBFA2T2,
CCDC144A, CCDC81, CCDC91, CCHCR1, CCNA2, CCNL2, CD81, CDADC1, CDC14A, CDC45, CDH2, CDKN2D, CENPN, CHRDL1, CLCN7, CLEC4A, CLPX, CNOT8, CPN1, CPNE1, CRISP1, CSNK1G1, CSNK2A1, CXCR3, DCAF13,
DCAF17, DDB2, DHRS2, DLGAP4, DNAJC6, DSG2, EGFR, EHD1, ETS2, FBN2, FOXG1, FUT9, GAPDH, GNAT1, GNB5, GREM2, HHEX, IGFBP1, IGFBP2, ISL1, LHCGR, MNAT1, MYG1, NAXD, NOTCH1,
NR2C2, PAK4, PKIG, PLS1, PTGDR, PUDP, PYY, REG1CP, RFC5, RTCB, SKIC2, SLC35F6, SLC37A4, STX1A, SYK, XBP1

Down-regulated or lower (34):
PSG3 ZFAND5 SYTL2 LPGAT1 INTS9 PRPF18 GABPB1 LAMB4 TAFAZZIN PTPN21 IDH2 OR10J1 RGS10 NPR1 PGAM1 MARF1 ITGA2 PSMD10 RAB5C TGFBR2 PPIC HADHA TIMM9 CPOX ERVMER34-1
SYNRG ZNF148 IQCH PPP6R1 PRAMEF11 PPID PTPN13 TFEB LYRM1
